# BD-93-AM31_1uM

Organism: Homo sapiens
Source: Harmonizome dataset NIBR DRUG-seq U2OS MoA Box Gene Expression Profiles
Set type: drug perturbation
Association: gene-drug perturbation associations by differential expression of gene following drug perturbation
Measurement: gene expression by RNA-seq

Dose=1uM, Veliparib targeting PARP1, PARP2 (Novartis, 11960529)

Increased expression (32):
- RPLP2 (ribosomal protein lateral stalk subunit P2)
- LSM7 (LSM7 homolog, U6 small nuclear RNA and mRNA degradation associated)
- TRAP1 (TNF receptor associated protein 1)
- C19orf33 (chromosome 19 open reading frame 33)
- TMEM258 (transmembrane protein 258)
- HCFC1R1 (host cell factor C1 regulator 1)
- UQCR11 (ubiquinol-cytochrome c reductase, complex III subunit XI)
- DDTL (D-dopachrome tautomerase like)
- POLR2L (RNA polymerase II, I and III subunit L)
- FAU (FAU ubiquitin like and ribosomal protein S30 fusion)
- RPS15 (ribosomal protein S15)
- MRPL13 (mitochondrial ribosomal protein L13)
- OAZ1 (ornithine decarboxylase antizyme 1)
- CRYAB (crystallin alpha B)
- APRT (adenine phosphoribosyltransferase)
- CISD3 (CDGSH iron sulfur domain 3)
- HDAC5 (histone deacetylase 5)
- MZT2B (mitotic spindle organizing protein 2B)
- NDUFB4 (NADH:ubiquinone oxidoreductase subunit B4)
- YIF1A (Yip1 interacting factor homolog A, membrane trafficking protein)
- CENPX (centromere protein X)
- FAHD2B (fumarylacetoacetate hydrolase domain containing 2B)
- RPL35 (ribosomal protein L35)
- POLR2J (RNA polymerase II subunit J)
- VPS28 (VPS28 subunit of ESCRT-I)
- RPL28 (ribosomal protein L28)
- CDC20 (cell division cycle 20)
- PSORS1C1 (psoriasis susceptibility 1 candidate 1)
- MSRB2 (methionine sulfoxide reductase B2)
- TMSB10 (thymosin beta 10)
- GUK1 (guanylate kinase 1)
- ELOB (elongin B)

Decreased expression (35):
- DHRS2 (dehydrogenase/reductase 2)
- RPN1 (ribophorin I)
- HNRNPC (heterogeneous nuclear ribonucleoprotein C)
- DNAJC5 (DnaJ heat shock protein family (Hsp40) member C5)
- ACAD9 (acyl-CoA dehydrogenase family member 9)
- PSMD8 (proteasome 26S subunit, non-ATPase 8)
- PSMF1 (proteasome inhibitor subunit 1)
- RNPS1 (RNA binding protein with serine rich domain 1)
- KPNB1 (karyopherin subunit beta 1)
- ZMPSTE24 (zinc metallopeptidase STE24)
- POTEF (POTE ankyrin domain family member F)
- FAM222B (family with sequence similarity 222 member B)
- MAGEA11 (MAGE family member A11)
- HSP90AB1 (heat shock protein 90 alpha family class B member 1)
- HSH2D (hematopoietic SH2 domain containing)
- HNRNPF (heterogeneous nuclear ribonucleoprotein F)
- POLR2D (RNA polymerase II subunit D)
- ZBTB24 (zinc finger and BTB domain containing 24)
- RBM3 (RNA binding motif protein 3)
- HNRNPDL (heterogeneous nuclear ribonucleoprotein D like)
- C8orf88 (chromosome 8 open reading frame 88)
- INTS14 (integrator complex subunit 14)
- RDH11 (retinol dehydrogenase 11)
- SF3A1 (splicing factor 3a subunit 1)
- CHAF1B (chromatin assembly factor 1 subunit B)
- HNRNPD (heterogeneous nuclear ribonucleoprotein D)
- ATP6V0C (ATPase H+ transporting V0 subunit c)
- MTAP (methylthioadenosine phosphorylase)
- MRPL35 (mitochondrial ribosomal protein L35)
- CMAS (cytidine monophosphate N-acetylneuraminic acid synthetase)
- KIFC1 (kinesin family member C1)
- PRPF19 (pre-mRNA processing factor 19)
- MEPCE (methylphosphate capping enzyme)
- CKAP5 (cytoskeleton associated protein 5)
- FUNDC2 (FUN14 domain containing 2)

Link: https://pubchem.ncbi.nlm.nih.gov/compound/11960529
